Screen: Increased/decreased drug resistance in HAP-1, Harringtonine 35 nM
Species: Homo sapiens
Database: BioGRID ORCS
Description: The authors screened for human ubiquitin pathway genes, including 629 E3 ubiquitin ligases and 56 deubiquitinating enzymes (DUBs), whose knockout led to increased resistance to the specified drug (positive log2fc) or increased sensitivity to the drug (negative log2fc).|Biological process: Translation
Cells: HAP-1 (Chronic Myelogenous Leukemia Cell Line)
Setup: Drug Exposure, 8 Days, Harringtonine 35 nM
Phenotype: response to chemicals
Library: CRISPRn (Hundley, 2021) (CRISPRn, knockout, Cas9)
Format: Pool, positive and negative selection
Genes scored: 697
Analysis: Log2 Fold Change (L2FC)
Hit criterion: Score.1 (Log2FC) <= -0.3 AND Score.2 (p-Value) <= 0.01 OR Score.1 (Log2FC) >= 0.3 AND Score.2 (p-Value) <= 0.01
Study: Hundley FV (2021), PMID 33539788

Hits (7):
- SKP2 (S-phase kinase associated protein 2): Log2FC -0.427
- FBXO22 (F-box protein 22): Log2FC -0.419
- STUB1 (STIP1 homology and U-box containing protein 1): Log2FC -0.308
- BRCA1 (BRCA1 DNA repair associated): Log2FC -0.303
- BIRC6 (baculoviral IAP repeat containing 6): Log2FC 0.309
- FBXW11 (F-box and WD repeat domain containing 11): Log2FC 0.353
- CNOT4 (CCR4-NOT transcription complex subunit 4): Log2FC 0.772
